# tetryzoline-6069

Organism: Homo sapiens
Source: Harmonizome dataset CMAP Signatures of Differentially Expressed Genes for Small Molecules
Set type: small molecule perturbation
Association: gene-small molecule associations by differential expression of gene following small molecule perturbation
Measurement: gene expression by microarray

Increased expression (99):
ACAN, ADAMTS5, ADAMTS9, ADCY10, ADD2, AGTR1, ALK, AQP7, ASIC2, ATP2B4, BBLN, BHMT2, BIN1, BMP3, BUB1, CALD1, CASP1, CD6, CLCN4, COL10A1, COLGALT2, COPG2IT1, CRHR2, CRISP2, CRTC1,
CRYBG2, CSGALNACT1, CTSZ, CXXC4, CYP24A1, CYP2E1, DCAF4, FEZ1, FZD9, FZR1, GABARAPL1, GAP43, GPR39, HGD, HIPK2, HLA-DOA, HLA-DPA1, HOXA7, IGLJ3, IGLV3-19, IL6, INSR, KCNAB1, KCND3, KCNMB1,
KIAA0319, L3MBTL1, LAMA2, LILRB2, LILRB3, LPL, LRP2, MBD2, MEG3, MGAT3, MSR1, MST1, MUC3B, MUC4, MUSK, NF2, NPPA, P2RY1, PCDHB17P, PDE10A, PDE4C, PIK3C2G, PIP5K1B, PKD1L1-AS1, PLA2G5,
PLXDC1, POU6F1, PPARA, PSG4, RNASE2, RPH3A, SCRG1, SEMA3D, SERHL2, SERPINI2, SEZ6L, SH2D3A, SIGLEC1, SPOCK2, STEAP4, SYN3, TAGLN3, TAPT1, TNNT2, TRIM10, TRIM15, YY2, ZNF44, ZNF749

Decreased expression (100):
- AEN (apoptosis enhancing nuclease)
- AGMAT (agmatinase (putative))
- APPL1 (adaptor protein, phosphotyrosine interacting with PH domain and leucine zipper 1)
- ARHGEF5 (Rho guanine nucleotide exchange factor 5)
- AUTS2 (activator of transcription and developmental regulator AUTS2)
- B9D2 (B9 domain containing 2)
- BCL9 (BCL9 transcription coactivator)
- CCDC186 (coiled-coil domain containing 186)
- CDT1 (chromatin licensing and DNA replication factor 1)
- CHKB (choline kinase beta)
- CHML (CHM like Rab escort protein)
- CHRM3 (cholinergic receptor muscarinic 3)
- CLCN5 (Cl-/H+ antiporter 5)
- CLDN15 (claudin 15)
- CNGB3 (cyclic nucleotide gated channel subunit beta 3)
- CNNM4 (cyclin and CBS domain divalent metal cation transport mediator 4)
- CNP (2',3'-cyclic nucleotide 3' phosphodiesterase)
- CSF1R (colony stimulating factor 1 receptor)
- CYP17A1 (cytochrome P450 family 17 subfamily A member 1)
- DEAF1 (DEAF1 transcription factor)
- DHRS7B (dehydrogenase/reductase 7B)
- DRC9 (dynein regulatory complex subunit 9)
- EEF2KMT (eukaryotic elongation factor 2 lysine methyltransferase)
- EFNA3 (ephrin A3)
- EGFL7 (EGF like domain multiple 7)
- EGLN3 (egl-9 family hypoxia inducible factor 3)
- EHMT1 (euchromatic histone lysine methyltransferase 1)
- FAM169A (family with sequence similarity 169 member A)
- FAM86C1P (family with sequence similarity 86 member C1, pseudogene)
- FKBP10 (FKBP prolyl isomerase 10)
- FOXN2 (forkhead box N2)
- FPGS (folylpolyglutamate synthase)
- FSTL3 (follistatin like 3)
- GALT (galactose-1-phosphate uridylyltransferase)
- GASK1B (golgi associated kinase 1B)
- GMEB1 (glucocorticoid modulatory element binding protein 1)
- GPRIN2 (G protein regulated inducer of neurite outgrowth 2)
- H1-3 (H1.3 linker histone, cluster member)
- H4C4 (H4 clustered histone 4)
- HDAC11 (histone deacetylase 11)
- HSPA1L (heat shock protein family A (Hsp70) member 1 like)
- IL12RB1 (interleukin 12 receptor subunit beta 1)
- ITPKB (inositol-trisphosphate 3-kinase B)
- KDM7A (lysine demethylase 7A)
- KDM8 (lysine demethylase 8 (putative))
- KPNA5 (karyopherin subunit alpha 5)
- LOC730101 (uncharacterized LOC730101)
- LZTS3 (leucine zipper tumor suppressor family member 3)
- MANSC1 (MANSC domain containing 1)
- MAST3 (microtubule associated serine/threonine kinase 3)
- MATK (megakaryocyte-associated tyrosine kinase)
- MGC12488
- MICAL3 (microtubule associated monooxygenase, calponin and LIM domain containing 3)
- MMP2 (matrix metallopeptidase 2)
- MYO9A (myosin IXA)
- NKAIN1 (sodium/potassium transporting ATPase interacting 1)
- NRSN2 (neurensin 2)
- NT5DC3 (5'-nucleotidase domain containing 3)
- ONECUT2 (one cut homeobox 2)
- OPA3 (outer mitochondrial membrane lipid metabolism regulator OPA3)
- PGBD5 (piggyBac transposable element derived 5)
- PIM2 (Pim-2 proto-oncogene, serine/threonine kinase)
- PITX2 (paired like homeodomain 2)
- PMCH (pro-melanin concentrating hormone)
- PPARG (peroxisome proliferator activated receptor gamma)
- PRF1 (perforin 1)
- PRRG2 (proline rich and Gla domain 2)
- RAB5B (RAB5B, member RAS oncogene family)
- RGS19 (regulator of G protein signaling 19)
- RLN1 (relaxin 1)
- RPS14P3 (ribosomal protein S14 pseudogene 3)
- RPUSD2 (RNA pseudouridine synthase domain containing 2)
- SDC3 (syndecan 3)
- SEMA4D (semaphorin 4D)
- SERPINA5 (serpin family A member 5)
- SLC22A14 (solute carrier family 22 member 14)
- SLC25A21 (solute carrier family 25 member 21)
- SLC35C1 (solute carrier family 35 member C1)
- SLC8B1 (solute carrier family 8 member B1)
- SMARCD3 (SWI/SNF related BAF chromatin remodeling complex subunit D3)
- STARD3 (StAR related lipid transfer domain containing 3)
- SUZ12P1 (SUZ12 pseudogene 1)
- TBC1D17 (TBC1 domain family member 17)
- TGFBR1 (transforming growth factor beta receptor 1)
- TICAM1 (TIR domain containing adaptor molecule 1)
- TMEM121 (transmembrane protein 121)
- TMEM209 (transmembrane protein 209)
- TMEM62 (transmembrane protein 62)
- TOM1 (target of myb1 membrane trafficking protein)
- TPST2 (tyrosylprotein sulfotransferase 2)
- TUBA3C (tubulin alpha 3c)
- UNC119 (unc-119 lipid binding chaperone)
- UPP1 (uridine phosphorylase 1)
- USP19 (ubiquitin specific peptidase 19)
- WDR25 (WD repeat domain 25)
- WLS (Wnt ligand secretion mediator)
- XRCC3 (X-ray repair cross complementing 3)
- ZDHHC14 (zDHHC palmitoyltransferase 14)
- ZNF205 (zinc finger protein 205)
- ZNF770 (zinc finger protein 770)
